GSE144231_2_v_7_cxcr2_mouse
Mus musculus (genes given as human orthologs), Harmonizome dataset RummaGEO Gene Perturbation Signatures

wt pit strain balb/c age 12 weeks housing sopf pituitary vs cxcr2 ko gm strain balb/c age 12 weeks housing sopf mammary gland (RummaGEO, )

Study: GSE144231
Link: https://rummageo.com/term-search?q=GSE144231
Set type: gene perturbation
Association: gene-gene perturbation associations by differential expression of genes across RNA-seq samples from NCBI GEO
Measurement: gene expression by RNA-seq

Increased expression (1170):
ABCC3, ABCC9, ABI3, ABI3BP, ABLIM1, ABLIM3, ACAP1, ACKR1, ACP3, ACSL5, ACSS1, ACTB, ACTN4, ACTR2, ACTR3, ADA, ADAM10, ADAM17, ADAM19, ADAM33, ADAMTS14, ADCY4, ADCY7, ADGRE5, ADGRF5,
ADGRG5, ADGRG6, ADO, ADORA2A, ADRB3, AEBP2, AFF1, AFMID, AGFG1, AHNAK, AIF1, AIM2, AIRE, AKAP13, AKNA, ALDH16A1, ALS2CL, ANGPTL4, ANKRD44, ANO1, ANXA1, ANXA3, AP1G2, APBB1IP, APCDD1,
APOBR, APOC1, AQP1, AQP5, ARAP3, ARHGAP15, ARHGAP22, ARHGAP25, ARHGAP27, ARHGAP30, ARHGAP31, ARHGAP4, ARHGAP40, ARHGAP45, ARHGAP9, ARHGDIB, ARHGEF1, ARHGEF15, ARHGEF18, ARHGEF3, ARHGEF6, ARID5A, ARL4C, ARL5C, ARMC7,
ARPC1B, ARPC2, ARRDC1, ART4, ASB2, ASPN, ATP2A3, ATP8B4, AXL, B2M, B3GNT3, B4GALNT1, BACH2, BAK1, BANK1, BATF, BATF3, BAZ1A, BCL11B, BCL2, BCL3, BFSP2, BGN, BICDL2, BID,
BIN2, BIRC2, BLK, BLNK, BMP2K, BOLL, BST1, BTG1, BTK, BTLA, BTNL2, BTNL9, BZW1, C16orf54, C19orf38, C1orf115, C1orf162, C1orf74, C1S, C2CD2, CA4, CACNA2D4, CALCRL, CALHM2, CAP1,
CAPG, CAPN1, CAPZA1, CAPZA2, CARD10, CARD11, CARD6, CARMIL2, CASP7, CASP8, CAST, CAV2, CAVIN1, CBFA2T3, CBL, CBLC, CCDC125, CCDC50, CCDC69, CCDC88B, CCL19, CCL20, CCL21, CCL22, CCL5,
CCM2, CCR2, CCR6, CCR7, CCR8, CCR9, CCSER2, CD101, CD180, CD19, CD2, CD207, CD22, CD226, CD247, CD27, CD28, CD300C, CD300LG, CD33, CD34, CD37, CD38, CD3D, CD3E,
CD3G, CD4, CD40, CD40LG, CD44, CD48, CD5, CD52, CD53, CD55, CD6, CD68, CD7, CD72, CD74, CD79A, CD79B, CD80, CD83, CD84, CD86, CD8A, CD8B, CD93, CD96,
CDC42, CDC42EP3, CDCA4, CDH13, CDH5, CDK19, CDK2, CDT1, CDV3, CEBPG, CECR2, CFB, CFLAR, CHD1, CHDH, CHP2, CHST1, CHST15, CHST3, CHST4, CIB1, CIITA, CLCF1, CLDN5, CLEC12A,
CLEC1A, CLEC3B, CLEC4G, CLEC9A, CLIC1, CLNK, CMTM3, CMTM6, CMTM7, CNN2, CNP, CNTRL, COBLL1, COL4A2, COL5A1, COL5A3, COL6A3, COLQ, CORO1A, CORO7, COTL1, CPXM1, CR2, CRACR2A, CRLF2,
CRLF3, CRTAM, CRYBG1, CSF1, CSF2RB, CSF3R, CSK, CSMD1, CTCF, CTSC, CTSE, CTSH, CTSS, CTSW, CUBN, CXCL12, CXCL13, CXCR5, CXCR6, CYB561A3, CYBA, CYBB, CYBC1, CYGB, CYP4B1,
CYRIB, CYTH4, CYTIP, CYYR1, DAZAP2, DDX21, DDX27, DDX54, DEF6, DEK, DENND1C, DENND2D, DES, DGKA, DGKD, DHRS3, DIAPH1, DIPK1A, DKKL1, DNAH8, DNAJC2, DNAJC7, DNASE1L3, DNTT, DOCK10,
DOCK11, DOCK2, DOCK8, DOK1, DOK2, DOK3, DPP4, DPY19L1, DRAM1, DSC3, DUSP4, DUSP6, DUSP7, DYRK2, EBF1, ECSCR, EDARADD, EFHD2, EGFL7, EHBP1L1, EHD4, EIF4EBP2, ELANE, ELF1, ELF4,
ELK4, ELL3, ELMO1, ELOVL1, EMILIN2, EMX2, ENG, ENPP1, ENPP2, ENTPD2, EOMES, EPHX1, EPOP, EPS15, EPS8, EPSTI1, ERLN, ERMP1, ESAM, ESYT1, ETS1, ETV3, EVI2A, EVI2B, EVL,
FABP1, FAM107B, FAM110D, FAM111A, FAM13A, FAM168B, FAM78A, FAS, FASLG, FCAMR, FCER2, FCHSD2, FCMR, FCRLA, FERMT3, FES, FFAR1, FGD3, FGD5, FGFR2, FGR, FHL3, FHOD1, FILIP1L, FLI1,
FLNA, FLT3, FLT3LG, FMNL1, FMOD, FN1, FNBP1, FOXA1, FOXF1, FOXO1, FOXP3, FRMD8, FSCN1, FST, FUT7, FYB1, FYN, GALNT15, GALNT4, GALNT6, GAPT, GATA3, GCNT1, GCSAM, GFPT2,
GFRA2, GGTA1, GIMAP1, GIMAP4, GIMAP8, GIT2, GJB3, GLIPR1, GLIPR2, GMFG, GMIP, GNGT2, GOLM1, GPIHBP1, GPR132, GPR171, GPR174, GPR176, GPR18, GPR183, GPR65, GPRC5C, GPSM3, GPX1, GRAMD1A,
GRAMD2B, GRAMD4, GRAP2, GRK2, GRK6, GSAP, GSDMD, HAAO, HAUS3, HAUS4, HCAR1, HCK, HCLS1, HCST, HDAC7, HEBP1, HECA, HERC4, HHEX, HLA-DMA, HLA-DMB, HLA-DOA, HLA-DOB, HLA-DQA1, HLX,
HMGB2, HNRNPF, HOMER3, HOXA2, HOXA3, HOXA5, HOXA7, HOXB2, HOXB3, HOXB4, HOXB5, HOXB6, HOXB7, HOXB8, HOXB9, HOXC10, HOXC6, HOXD10, HOXD3, HOXD4, HOXD8, HOXD9, HPD, HPSE, HRCT1,
HSPG2, HVCN1, ICAM1, ICAM2, ICOS, ICOSLG, IER5, IER5L, IFI30, IFNAR2, IFNGR1, IFNGR2, IGF1, IGFBP7, IGSF6, IKBKB, IKBKE, IKZF1, IKZF3, IL10RA, IL12A, IL12B, IL12RB1, IL15, IL15RA,
IL16, IL17RA, IL18R1, IL21R, IL22RA2, IL27RA, IL2RA, IL2RB, IL2RG, IL36R, IL4R, IL7, IL7R, IL9R, IMPA2, INF2, INIP, INPP4B, INPP5D, IPCEF1, IQGAP1, IRAG2, IRAK3, IRAK4, IRF1,
IRF2, IRF4, IRF5, IRF8, ITGA1, ITGA4, ITGA5, ITGAE, ITGAL, ITGAM, ITGAX, ITGB2, ITGB3, ITGB7, ITIH3, ITK, ITPKB, ITPR2, ITPR3, ITPRIP, ITPRIPL1, ITSN2, IZUMO1R, JAG1, JAK1,
JAK3, JAML, JPT1, KAT2B, KBTBD11, KCNAB2, KCNJ15, KCNN4, KCNQ4, KCTD12, KIAA0040, KIF1C, KIF21B, KITLG, KLF13, KLF16, KLF2, KLF6, KLHDC7A, KLHL6, KLK4, KLRK1, KMO, KMT5A, LACC1,
LAMB1, LAPTM5, LAT, LAT2, LATS2, LAX1, LBH, LBR, LCK, LCN2, LCP1, LCP2, LDLRAP1, LEF1, LFNG, LHX6, LIFR, LIMD1, LIMD2, LIN9, LIPA, LITAF, LMO2, LMX1B, LPAR1,
LPAR5, LPAR6, LPXN, LRCH1, LRCH3, LRR1, LRRC32, LRRC8C, LRRFIP1, LRRK1, LSMEM2, LSP1, LTA, LTB, LTBP3, LTF, LTK, LY75, LY86, LY9, LYL1, LYN, LYZL4, MACF1, MACIR,
MADCAM1, MAF, MALT1, MAML2, MAN1A1, MAP3K1, MAP3K14, MAP3K20, MAP4K1, MAP4K2, MAP4K4, MAPK11, MAPKAPK3, MAPRE1, MARCHF1, MARCO, MAT2A, MBOAT1, MCEMP1, MCL1, MCM3, MCM5, MCMBP, MCOLN2, MDFIC,
ME2, MEF2C, MEFV, MEOX2, MFGE8, MGST1, MICAL1, MIDEAS, MIF4GD, MLKL, MLPH, MMP2, MMP25, MMRN2, MOB1A, MOB3A, MOGAT2, MREG, MRTFA, MS4A2, MSC, MSH5, MSN, MSRB1, MSX2,
MTHFD1L, MUSTN1, MYD88, MYH9, MYLIP, MYLK, MYO1F, MYO1G, MYZAP, MZB1, N4BP3, NAA50, NABP1, NAP1L1, NAPSA, NBEAL2, NCF1, NCF2, NCF4, NCKAP1L, NCOA3, NECAP2, NEDD9, NET1, NEURL3,
NFAM1, NFATC1, NFATC2, NFATC2IP, NFKB1, NFKB2, NFKBID, NFKBIE, NHERF1, NLN, NLRC3, NLRC4, NLRC5, NOD1, NOD2, NOS2, NOSTRIN, NOTCH1, NPR1, NRARP, NRP2, NRROS, NT5E, NTRK1, NUDT4,
NUP210, NUPR1, NXPE3, ORAI1, ORAI2, OSBPL8, OSM, OSMR, OSTF1, OTULINL, P2RX4, P2RY13, P2RY6, PALD1, PALM2AKAP2, PAPLN, PAPSS2, PARP1, PARVG, PAX5, PCDHA6, PCED1B, PCNA, PDCD1, PDCD1LG2,
PDE4B, PDLIM1, PDLIM2, PDLIM4, PEAK1, PEAR1, PECAM1, PEDS1, PELI1, PES1, PFN1, PGLYRP1, PGLYRP2, PHLDB3, PIEZO1, PIK3AP1, PIK3C2B, PIK3CD, PIK3CG, PIK3R1, PIK3R5, PIK3R6, PILRA, PIP4K2A, PITPNA,
PKN3, PLAU, PLAUR, PLBD1, PLCB2, PLCB3, PLCD3, PLCG1, PLCG2, PLD4, PLEC, PLEK, PLEKHA2, PLEKHG2, PLEKHO2, PLIN3, PLK2, PLTP, PLXNC1, PLXND1, PMAIP1, PMEL, PODNL1, POLG, POU2AF1,
POU2F2, PPIC, PPM1M, PPP1R15B, PPP1R16B, PPP1R18, PPP1R9B, PRAG1, PRCP, PRDM9, PREP, PREX1, PRF1, PRG3, PRICKLE3, PRKCB, PRKCD, PRKCQ, PRKD2, PROCR, PROS1, PRR33, PRR5, PRR5L, PRRX1,
PSD4, PSMB10, PSMB8, PSMB9, PSTPIP1, PTBP3, PTGER4, PTK2B, PTN, PTP4A2, PTP4A3, PTPN14, PTPN18, PTPN22, PTPN6, PTPN7, PTPRB, PTPRC, PTPRE, PURB, PXDC1, PXN, RAB29, RAB32, RAB37,
RAB8B, RAC2, RACK1, RALB, RALGPS2, RAMP1, RAP1A, RAP1B, RAPGEF6, RASA2, RASA3, RASAL3, RASGRP1, RASGRP2, RASGRP3, RASIP1, RASSF2, RASSF3, RASSF5, RBM38, RBM47, RBMS1, RBP7, RCSD1, REL,
RELB, RELT, RERGL, REST, REXO5, RFLNB, RFTN1, RFTN2, RGS1, RGS10, RGS14, RGS19, RGS3, RHBDF1, RHBDF2, RHOG, RHOH, RIN3, RINL, RIPK3, RIPOR2, RNF122, RNF144A, RNF19A, RNF19B,
RPS19, RPS3, RPS4X, RPS6KA1, RPSA, RRAS2, RTN4R, RUBCNL, RUNX1, RUNX2, RUNX3, S100A4, S100A6, S1PR1, S1PR2, S1PR3, S1PR4, SAMHD1, SASH3, SBNO2, SCARB1, SCARF1, SCIMP, SCML4, SDC4,
SELE, SELL, SELPLG, SEMA3G, SEMA4A, SEPTIN1, SEPTIN6, SERINC3, SETBP1, SGK1, SH2B3, SH2D1A, SH2D2A, SH2D3C, SH3BP1, SH3BP2, SH3BP4, SH3BP5, SH3KBP1, SHISA5, SHMT1, SHROOM1, SHROOM4, SIDT1, SIDT2,
SIGIRR, SIPA1, SIT1, SKAP1, SKAP2, SLA, SLA2, SLAMF1, SLAMF6, SLAMF7, SLAMF8, SLC12A7, SLC15A3, SLC16A6, SLC25A45, SLC35F2, SLC37A2, SLC38A4, SLC44A2, SLC8B1, SLCO2A1, SLCO2B1, SLTM, SMAD7, SMAGP,
SMAP2, SMC4, SMC6, SMIM15, SNTB2, SNX20, SNX5, SNX8, SNX9, SOX17, SP100, SPARC, SPDEF, SPI1, SPIB, SPIC, SPNS2, SPNS3, SRGN, SRPK3, SRPX, SSH2, ST3GAL1, ST6GALNAC2, ST8SIA1,
ST8SIA4, ST8SIA6, STAMBPL1, STAP1, STAT4, STC2, STEAP4, STING1, STK10, STK17B, STK26, STK38, STK4, STRIP2, STX11, STXBP3, SUN2, SUSD3, SUSD6, SVEP1, SVIL, SWAP70, SYK, SYNCRIP, SYNGR2,
SYNPO2, TAGLN2, TANC1, TANK, TAP1, TASL, TBC1D10C, TBC1D2B, TBC1D4, TCF7, TCIRG1, TENT4B, TES, TESPA1, TGFB1, TGFBI, TGFBR2, TGM1, TGM2, THAP12, THEMIS, THEMIS2, THY1, TIFAB, TINAGL1,
TIPE2, TLE3, TLN1, TLR1, TLR6, TLR9, TM6SF1, TMC6, TMC8, TMCO4, TMEFF1, TMEM123, TMEM131L, TMEM154, TMEM156, TMEM54, TMEM63A, TMEM71, TMOD3, TMSB4X, TNC, TNF, TNFAIP3, TNFAIP8, TNFRSF11A,
TNFRSF13B, TNFRSF13C, TNFRSF18, TNFRSF1B, TNFRSF21, TNFRSF4, TNFRSF9, TNFSF13B, TNFSF14, TNIP1, TOPBP1, TPM3, TPM4, TRAF1, TRAF2, TRAF3IP3, TRAF4, TRAF5, TREML2, TRH, TRIB2, TRIM14, TRIM25, TRIM47, TRIM65,
TRIM7, TRPM2, TRPV2, TSPAN10, TSPAN14, TSPAN32, TTC6, TTC7A, TUBA1C, TUBB, TUT7, TWF2, TXK, TYROBP, UBA7, UBASH3A, UBASH3B, UBD, UGCG, UNC13D, UNC45B, UNC93B1, USHBP1, VAMP5, VARS1,
VASP, VAV1, VAV2, VCAM1, VIM, VIPR1, VPREB3, VPS36, VSIR, VWA3A, VWF, WAPL, WAS, WDFY4, WDR1, WDR26, WDR91, WIF1, WIPF1, WNT11, WNT7B, WWTR1, XCR1, XKRX, XRN2,
YAP1, ZAP70, ZBTB18, ZBTB2, ZBTB32, ZBTB42, ZBTB46, ZBTB9, ZC3H12A, ZC3H12D, ZC3HAV1, ZCCHC2, ZDHHC14, ZDHHC18, ZEB2, ZFP36, ZFP36L1, ZNF217, ZNF318, ZNF831

Decreased expression (1090):
CPT1C, SLITRK6, CARTPT, CERS4, SSR3, KIAA0319, FGD4, COL2A1, NNAT, MAGEE1, MIB2, GMPPB, DPF1, P3H3, PDZD4, KCNMB2, DNAJB5, ANO5, CNTNAP2, ATXN10, BBS2, ISL2, NDFIP1, PLD3, DRD2,
ASB4, CFAP70, STMN3, ATP6V0A1, SGCZ, PRRT3, GRIA4, C12orf56, RSPO4, TMEM59L, BEX2, TAGLN3, PRRC1, TRAM1L1, SDC2, SYN1, SLITRK5, BBS4, TRPC1, TMEM169, MAP1A, DGKH, CAMK2N2, RUNX1T1, MROH7,
DYNC1I1, PPM1L, VWA5B1, NSG2, GPER1, SRRM3, STXBP4, KCNJ9, YIPF2, LHFPL3, NPHP4, TUB, SPRN, SND1, RPH3A, ANO7, MAP9, EML5, DPYSL5, SYT17, ZNF25, MEST, GRM7, MEGF8, GORASP2,
CBX5, RPRM, UFSP2, VKORC1, CDH2, GABRB3, CBLN1, LRRN1, CDC42BPA, ANKRD6, KCNJ3, SYBU, ZNF536, GPC4, KDELR2, ZFR2, LOC728392, PCSK1N, FBXO2, MINAR2, FAM222A, CLXN, MYPOP, DUSP14, FRMD5,
PFN2, BBS1, SSBP2, POMGNT2, WNK2, CPLX2, OCRL, RGS8, DCLK2, ISL1, ROGDI, MICU3, CALY, SLC17A6, GNG4, RAB3C, MBD6, CELF3, TRRAP, EPRS1, TEKT4, CCDC60, KLHL33, BCAT1, ARL3,
FAM184A, NISCH, FGF9, GFPT1, NPHP1, SLC7A4, EGF, STT3A, HDGFL3, CFAP58, RORB, RAB3B, ARAF, C14orf132, SMIM10L2A, KLHL7, SLC35F1, ARHGAP33, COG6, GPR62, HSPA1L, RCN2, RUNDC3A, BRINP1, RUSF1,
TMOD2, NICOL1, FBXO16, TRERF1, MTMR11, TUBA1A, USP20, CPA2, RGL3, TGFBR3L, WFS1, PRRT1, CRACD, PLPP5, FICD, C1QTNF4, AKAP8L, RTL1, SLC7A8, IFT172, RASL10B, MEGF10, LRRC49, MRAP2, SYTL4,
TSPYL2, ENAH, KCNK12, PLAAT1, CDKL2, KATNAL1, ARNT2, ZFHX4, CCDC157, GABRA5, MYT1L, GNAS, LMO7, BRSK1, GOT1, ATAT1, P4HTM, BSN, ENTREP2, ZDBF2, DPP7, MTTP, PRKAR1A, OLFM4, DLG4,
MINDY4B, TBC1D16, DNAL1, CREB3L2, IGDCC4, GPR6, MAST1, SLC14A2, ANKRD34A, IGDCC3, CNTN1, MAPRE3, AHI1, SLC18A1, DACH1, ATL1, ADAM22, DNAH1, KLHL32, TMEM263, RRAGB, ADGB, TMEM145, CACFD1, RIMS2,
GUF1, CSTPP1, CELF4, MAGED2, PHYHIPL, LRRC24, IFT22, DPYS, HTR3A, CYP7B1, SLC12A5, PTPRN, PCDHB14, CBX6, DYNC2I2, ECEL1, POU1F1, TMEM151A, RELL2, CYSTM1, FBXO41, CLIP3, TMEM121, HDC, XKR6,
SYNGAP1, LRP1B, SOBP, FAT3, PDE7B, GPR173, SLITRK1, MDH1B, ERICH3, PDYN, PGAP4, SHISA9, DRC2, ATP6V0E2, TCEAL1, PCDHA5, LZTR1, FBXW10, CFAP96, GABRG2, ARFIP2, PCBP3, THRB, TCEAL3, CACNA1A,
GABRA1, PCLO, IZUMO4, RTL5, WDR47, SYT5, IFT57, SYT14, SVOP, PDIA5, KL, GPRIN1, UNC13A, POFUT2, PCSK1, CAMK1G, FRMPD3, DUSP26, EID2, DNAH5, BICD1, RABL2B, HMGN3, DLEC1, MYH10,
TSR2, TBC1D19, LY6H, UNC80, SLC9A2, SCN3A, SLIT3, NT5C2, SLC24A2, NRXN2, MAGED1, FYRD1, GPRASP1, AGR3, DISP2, SPTBN4, DYNLRB2, LRP2BP, FRMPD4, GABRG3, TUBB3, KCNT1, LIN7A, SLC17A7, GPR162,
IGIP, GABRA2, KLHDC10, CBARP, HACD3, SLC35G2, SELENOM, RPH3AL, VWDE, CAMK2B, ZNF354C, CYP2F1, THPO, SLC39A12, SEL1L3, B4GALT2, SLC16A11, KATNIP, ATP1B1, MATCAP2, DPYSL2, ZFYVE21, IRS4, VAMP4, RGS17,
NWD1, MMD2, RAB2A, TMOD1, FAM114A1, SIX3, GRIN3A, GPR12, MAGEE2, APBB1, GNB3, PRR36, ATOSB, CFAP418, SH3GL2, KCNB2, NEUROD1, RFX4, LRRN3, DAD1, GAS2, GPR85, PANX2, RUFY4, PKNOX2,
MSX1, CCDC192, ACTL6B, MAPK8IP1, SOX11, DBN1, ACAP3, AMER2, IFT74, PODXL2, RIMBP2, AKAIN1, TMEM45A, SMIM45, TMEM67, CALB1, RBM20, SCN2A, GUCY2F, SNCB, SPART, GNRHR, SHISAL1, CRTC1, TMEM132D,
GPR19, LRRTM4, CYP19A1, MAP3K10, CNTNAP1, IQCB1, GOLGB1, GRIN1, HSPA13, COPZ2, ARFGAP1, CNRIP1, SYP, ZMYM3, PRUNE2, GPRASP2, LRRTM2, SYT3, PHKA1, RCN3, CEP41, SLURP2, BBS7, NDRG4, NDN,
TMEM107, ASPHD2, DYNC2LI1, RRBP1, SYT13, VSTM2L, RNF32, CHST11, TBC1D32, TMX4, COPB2, IGLON5, CFAP276, CADPS, EMX1, PDIA3, MAP10, CC2D2A, NCKIPSD, GRIK5, LRRC56, HTATSF1, CALR, ANK2, GCK,
KCNF1, RTP1, OLFM3, ATP2B2, FBXO10, TCAF1, DSCAM, DPYSL4, TMEM63C, PGM3, ENO4, APLP1, CCDC39, VPS37D, MARCHF4, DZANK1, TTC24, ZBBX, DMXL2, CPQ, COL4A3, CACNG7, RNF180, RIC3, RGS9,
PCDHA7, WDR19, ADGRB3, AGGF1, PRKCZ, VMAC, NEK10, SLC22A17, SYT7, CFAP144, PNMA8B, NOL4, GABRE, CLTRN, SLC45A1, CFAP90, TRIM66, RUNDC1, ICA1, CHID1, PLEKHA5, SPOCK3, SNAP91, THSD7A, MAMDC2,
SAXO2, HAP1, CAPSL, MKS1, GNG2, ARHGEF17, CRHR1, DRC8, TTLL3, PCDH9, PBXIP1, HCN4, FGF14, SSC4D, AP1S2, B3GNT9, ADCY5, GPR149, CHGA, MAPK10, NEURL1, SMARCA1, FKBP14, TMEM198, SIX4,
ZNF474, KCNN2, ADGRL1, SGSM1, AGTPBP1, ADD2, SARM1, TMEM218, DHX40, PRKAR1B, MAPK8IP2, CELF5, GRAMD2A, FHAD1, SCAMP5, CPXM2, DDOST, WHRN, SNAP25, HSBP1L1, ATP6V0B, FSD1L, CXXC4, RGS22, GNAT2,
TEKT1, TMEM178B, PCYT1B, TRO, POLR3GL, CACNA2D1, HEPACAM2, SCRN1, LHB, PCED1A, DMRTA2, ARMC2, MORN2, ETV1, MKX, SLC39A7, ANO2, GH1, HSPA4L, FEZ1, NR4A2, CLBA1, TCEAL5, ICA1L, RAB27A,
TVP23B, ZFHX2, SPIRE2, NECAB2, PAX6, TPD52, IMPACT, KCNMA1, OSBPL6, RAB11FIP2, SNX32, CACNB2, PTOV1, AGPAT4, KIF12, STK32C, GNAO1, C1GALT1C1, CHL1, CALCOCO1, NEXMIF, RSPH9, GJD2, NCAM2, PLCD4,
RNFT2, DIRAS1, PITX1, GSK3B, TMEM132B, RAB39B, RHO, HMGCLL1, DDX25, IFT122, GPR27, NAPB, SPRYD3, TMEM8B, SLC8A2, ACHE, GABRA3, ODF2, ZNF483, OSTN, KCNC1, TCEAL8, PNMA8A, NUCB2, PARVB,
ADCY2, AJM1, MAGEH1, HSF4, SYT16, SIX2, ACTR3B, ENO2, CFAP65, KIF21A, COPG1, CCDC8, NCOR2, USP9X, SLC6A11, SV2B, FBXO44, RALGPS1, RPGR, SV2A, IGF1R, GPR179, ELAVL4, MEGF11, KCNIP4,
DLGAP1, FAM131A, FEV, KIAA0408, CNPY2, C11orf65, SYT4, STXBP1, ANKS6, ZFHX3, GNL3L, KCNU1, NPDC1, MAP3K12, SPOCK2, DLK1, RAB3A, GGT7, STK33, SRPK2, ATCAY, CHD5, NOVA2, TMEM38A, KCND3,
PPFIA2, SMCO2, ZNF76, CACNG2, NPR2, TMEM130, GPRASP3, NELL2, PPP2R2C, SAXO6, TSHB, ESR1, PTPDC1, MYEF2, MYO16, PSD, B4GALNT4, USP11, PCSK2, KIF5A, MARCHF8, KIFBP, PROX1, UNC79, TTR,
COL24A1, JAKMIP2, NFASC, SHANK1, TMEM94, CPE, PBX4, NKX2-1, ARFGEF3, SERPINI1, DTNA, BHLHA15, SPHKAP, TBX19, MGAT4C, TOM1L2, VWA5B2, FBXL2, PCDHGC4, AVPR1B, THBS3, SPATA7, RUFY3, PCSK6, MORF4L2,
RBM11, USP29, CFAP36, ARMH4, CHPF, CDK5R2, AP3B2, SCG5, PIANP, CHIC1, MAGI2, SLIT2, COL20A1, ST8SIA2, SCN8A, CHRNB2, RSPH1, QSOX2, PCDHB2, CTXN2, MACROH2A2, PLPPR2, BDH2, TMEM106C, SLC10A4,
FAM229B, BTBD8, SEC24D, DCC, ASIC4, WASF3, LHX3, NRCAM, ELAPOR1, SDK1, REPIN1, NALF1, SLC39A13, PTPRO, MLC1, P3H1, GOLM2, RAPGEF3, MINAR1, MSI1, SCRT1, IQCE, FETUB, DMPK, NACAD,
INSM1, NENF, SEC22B, CROCC, KCNIP3, OLFM1, TTYH1, SSTR5, TTC34, GTF2IRD1, GRIA2, ZNF23, MPV17L, LRRC10B, ZNF660, SEPTIN3, KNDC1, ATP6AP2, ARHGEF28, CAMTA1, SHISA7, GPC3, P4HA1, TSPOAP1, CACNA1D,
GOLGA3, ASTN1, KCNH8, OGDHL, MED9, SLC22A8, TEX26, DRC3, ARHGEF9, BAIAP3, ST18, FNDC5, CASK, RNF112, MORN4, EFHC2, VSTM2A, HSP90B1, KCNH6, CLDN9, LMTK3, SLC25A14, REC8, BLZF1, CSDC2,
KSR2, MANEAL, TMEM231, KCNQ2, GMPPA, TSPYL4, FAM171B, SULT4A1, FBXL16, GOLT1B, ZSWIM8, PGBD5, STXBP5L, TSLIG3A, GNPTG, EDIL3, TVP23A, RIMKLB, KCNH2, FOXG1, CUL9, COL27A1, CFAP69, KCNC3, CGA,
ACSL6, RCAN2, PPM1E, MPP2, GHRHR, NCAM1, ARFGAP3, EPHX4, GLT8D1, NLGN3, SLC2A13, IFFO1, CFAP74, B4GALT6, LINC02610, KCNK10, PNMA3, ERBB4, GPR158, TMEM214, FAM161A, ENTPD7, PHACTR1, SOX2, OPRK1,
CRHBP, SIX6, SEC23B, STK36, LRRN2, IKBIP, MCUB, ASPHD1, COPA, ZDHHC23, LMO3, MARCHF9, INA, GGCX, FOXP2, SYT1, KIF1A, SRGAP3, HCN2, SLC7A14, STX16, FAM124A, PIERCE2, C11orf87, IQSEC3,
SNPH, USP35, DOCK4, ADGRB2, ST3GAL5, NRSN1, CPEB1, AMIGO1, RESP18, LYRM9, RFX2, KCNK9, LSAMP, NRG1, SEZ6L2, SCRT2, NRSN2, NAP1L5, PHF21B, KIAA0513, ANKRD45, DNAJB9, GRXCR2, UCHL1, CHRD,
PRL, GDAP1L1, SCG3, GORASP1, SMAD9, NUMBL, SLC6A17, CREB3L1, IGSF9B, DNAH9, CCDC187, RAB36, YPEL4, CELSR3, SNAP47, CARMIL3, DOCK3, MSI2, CHPF2, OTX2, PCBP4, CCDC181, FOXO6, CIBAR1, GRIK3,
FXR2, DLL3, BRD3OS, ALG2, GDAP1, NPTXR, TUBB4A, KAZALD1, MYO15A, PNMA2, RASGRF1, SGSM2, PDE6D, RIMKLA, ABCC5, RIT2, MAT1A, KLF14, FNDC3A, DNER, CRMP1, PPME1, TTLL7, ZNF454, CREM,
REEP2, GABARAPL1, CATIP, TCTN2, CGREF1, NRXN1, CASKIN1, FOXL2, NYAP1, CCDC30, WDR17, EYA1, FANK1, C14orf39, AAK1, ZKSCAN2, UFL1, TP53I11, LCA5L, LRRC73, ERC2, MAPT, SLITRK3, BRSK2, GRIK2,
ABCA4, RNF25, ALDH1A2, CCDC149, FAM161B, GPR75, HYOU1, UPP2, CACNA1B, GNAZ, LRP11, LETM2, ZCCHC12, SNRPN, NR5A1, GABRA4, ADGRA1, PITX2, GPR50, ST8SIA3, LIN7B, SCPPPQ1, AMPH, PNMA8C, CRB2,
DISP3, LHFPL4, CLTB, JPH4, CACNG6, NAP1L3, ELAVL2, NMNAT2, LONRF2, FAM219A, TEKTL1, CXXC5, RTN2, SYT11, PAX7, ZCCHC18, MISP, ABCG4, NSG1, GRID1, HPCAL4, AQP6, USH1C, PTPRH, GABRB1,
NYNRIN, TAC3, LRRC38, UGGT2, TSPYL5, PDE1C, CTXN3, CBLN4, KIF5C, ANAPC2, CUEDC1, SEPTIN5, NELL1, CSRNP3, CELF6, CLASP1, AMER3, ODAD3, NAP1L2, CAMK2N1, NIM1K, ELAPOR2, EFCAB3, BCAN, FUZ,
ZER1, VAX1, SEC31A, PCBD1, CFAP54, TMEM25, FAM216A, ANKRD24, NEBL, WDR35, RTN1, GDI1, NALF2, ACOT7, ATP5MC1
